Organism: Homo sapiens
Source: Harmonizome dataset CM4AI KOLF21J CRISPRi Gene Perturbation Atlas
Set type: gene perturbation
Association: gene-gene perturbation associations by differential expression of gene A following perturbation of gene B
Measurement: gene expression by RNA-seq

Increased expression (220):
RPS11, RAX, DGAT2L6, HES4, UMOD, NRAP, TMEM191B, KCNJ8, LYVE1, GFAP, RSPO1, BTC, TMEM176A, NKX2-4, ACTL8, IZUMO1, TAS2R3, ZNF852, GJA5, SLC6A4, COLEC10, CD14, PLIN1, RSPO3, SLC30A4,
ADH1B, FABP12, OCSTAMP, MEIKIN, CSTL1, ADAT3, SPINK13, MISP, PRDM13, JCHAIN, HMX2, KHDC3L, TMEM217, GABRA3, NUGGC, HCRTR2, SEPSECS, TRIM74, RFPL2, OTUD6A, RAPSN, NOTUM, C3orf22, PBDC1, UROC1,
OR2I1, GBP3, KY, YIPF7, ST6GALNAC2, LTB4R2, ALX3, SPIC, TCERG1L, DNAAF1, FRG2C, H1-6, CPHXL2, H3Y2, TBC1D3I, CPNE8-AS1, DUSP13B, INSYN1, H4C12, MINDY4B, MAJIN, CABCOCO1, G6PC1, STX11, FIMP1,
MLN, PCDHGC4, STARD6, IL1R1, C9, UTS2, EXOC3L1, EXOC3L4, RNF113B, CIMIP2C, TLR2, ACE2, LTK, PROX2, IFIT1B, TREX2, WNT16, MYL10, OR51M1, C15orf62, LEKR1, PRDM7, UGT2A1, IL5, MAS1,
VAX2, CYSLTR1, KLF2, BPIFB4, WFDC8, CALHM3, HAVCR1, SLC6A13, NPHS2, CDH19, TRIM50, CXCR5, AQP6, LRRC43, KRTAP5-11, APLNR, IGFBP2, TCEA1, NOG, OTC, RSPH10B2, THTPA, AQP8, TRIM55, RANBP3L,
APBB1IP, CHP1, GSC2, IGIP, TSPAN16, FAIM2, GPR150, ADAM12, CXorf58, SLC17A6, GOLGA8M, CLEC1A, CTSS, VWA3A, HOPX, EPGN, KLK5, SPATA9, PRR35, MORN5, B4GALNT1, NTN5, GPR63, GCNT3, SYS1,
AMER2, SGCG, ADGRF1, POTEA, KRTAP13-4, GLT6D1, AQP1, DCST1, SGK2, SOBP, ANGPTL7, PADI1, PIK3R6, GREM1, KCNH3, HTR4, EIF3A, ST8SIA4, SCGB1A1, TNFSF9, SMYD1, NMUR2, DUOXA1, IL12B, NTSR2,
NR4A3, ALDH8A1, MC5R, STMND1, OLFML2B, OR9Q1, TECRL, NBPF8, TCF19, MARCHF10, TMEM121, RCSD1, SPG11, STAB2, UBE2Z, DUOX1, ASAP1, SERP1, LCP2, RPS6KB1, NDUFS6, OC90, YARS2, DCUN1D1, GAS6,
SSR1, GRPR, PDP1, ATF2, MAP3K7, KCNQ1, CPLX2, GPN1, DYNC2I1, XRCC3, SLC30A8, ZMYM1, LEMD1, TFDP1, SAAL1, NEXMIF, FBXW11, TBC1D25, SOCS5, CETN2

Decreased expression (122):
- NCCRP1 (NCCRP1, F-box associated domain containing)
- FREM1 (FRAS1 related extracellular matrix 1)
- RASA4B (RAS p21 protein activator 4B)
- CDNF (cerebral dopamine neurotrophic factor)
- GLUD2 (glutamate dehydrogenase 2)
- CD1D (CD1d molecule)
- CELF6 (CUGBP Elav-like family member 6)
- NIPSNAP3B (nipsnap homolog 3B)
- SLC26A7 (solute carrier family 26 member 7)
- INHBA (inhibin subunit beta A)
- CACNG5 (calcium voltage-gated channel auxiliary subunit gamma 5)
- TEF (TEF transcription factor, PAR bZIP family member)
- MEF2A (myocyte enhancer factor 2A)
- SHD (Src homology 2 domain containing transforming protein D)
- KCNE4 (potassium voltage-gated channel subfamily E regulatory subunit 4)
- RGPD8 (RANBP2 like and GRIP domain containing 8)
- SLC3A1 (solute carrier family 3 member 1)
- B3GALT5 (beta-1,3-galactosyltransferase 5)
- B3GALT2 (beta-1,3-galactosyltransferase 2)
- HAS1 (hyaluronan synthase 1)
- CA4 (carbonic anhydrase 4)
- NEU4 (neuraminidase 4)
- KLHL34 (kelch like family member 34)
- ARHGDIB (Rho GDP dissociation inhibitor beta)
- ATP6AP2 (ATPase H+ transporting accessory protein 2)
- SMPX (small muscle protein X-linked)
- SLC2A4 (solute carrier family 2 member 4)
- ALX4 (ALX homeobox 4)
- RAG2 (recombination activating 2)
- PPP4R3B (protein phosphatase 4 regulatory subunit 3B)
- H1-5 (H1.5 linker histone, cluster member)
- AJM1 (apical junction component 1 homolog)
- PHAF1 (phagophore assembly factor 1)
- ERFE (erythroferrone)
- DOK7 (docking protein 7)
- COL13A1 (collagen type XIII alpha 1 chain)
- HNF1B (HNF1 homeobox B)
- PCDHA9 (protocadherin alpha 9)
- CFAP99 (cilia and flagella associated protein 99)
- LTBP3 (latent transforming growth factor beta binding protein 3)
- DDX19B (DEAD-box helicase 19B)
- CRLF2 (cytokine receptor like factor 2)
- IDH3A (isocitrate dehydrogenase (NAD(+)) 3 catalytic subunit alpha)
- OR2A12 (olfactory receptor family 2 subfamily A member 12)
- SASH1 (SAM and SH3 domain containing 1)
- PP2D1 (protein phosphatase 2C like domain containing 1)
- RSKR (ribosomal protein S6 kinase related)
- SPX (spexin hormone)
- FGF18 (fibroblast growth factor 18)
- RAD21L1 (RAD21 cohesin complex component like 1)
- BAIAP3 (BAI1 associated protein 3)
- ALAS2 (5'-aminolevulinate synthase 2)
- HDLBP (high density lipoprotein binding protein)
- SLC24A4 (solute carrier family 24 member 4)
- PSORS1C2 (psoriasis susceptibility 1 candidate 2)
- CMPK2 (cytidine/uridine monophosphate kinase 2)
- HECW1 (HECT, C2 and WW domain containing E3 ubiquitin protein ligase 1)
- KCNJ11 (potassium inwardly rectifying channel subfamily J member 11)
- NLRC3 (NLR family CARD domain containing 3)
- LCN2 (lipocalin 2)
- WNT2 (Wnt family member 2)
- KLK14 (kallikrein related peptidase 14)
- PCDH12 (protocadherin 12)
- P2RY11 (purinergic receptor P2Y11)
- PCDHGA8 (protocadherin gamma subfamily A, 8)
- PCDHGA4 (protocadherin gamma subfamily A, 4)
- TBXA2R (thromboxane A2 receptor)
- FAM209A (family with sequence similarity 209 member A)
- ALDH3B1 (aldehyde dehydrogenase 3 family member B1)
- PPL (periplakin)
- SLX1A (structure-specific endonuclease subunit SLX1A)
- ITIH6 (inter-alpha-trypsin inhibitor heavy chain family member 6)
- VWC2L (von Willebrand factor C domain containing 2 like)
- SLC45A1 (solute carrier family 45 member 1)
- RHOV (ras homolog family member V)
- NLRP2 (NLR family pyrin domain containing 2)
- SLC10A6 (solute carrier family 10 member 6)
- SLC25A25 (solute carrier family 25 member 25)
- MOGAT3 (monoacylglycerol O-acyltransferase 3)
- VENTX (VENT homeobox)
- DKC1 (dyskerin pseudouridine synthase 1)
- TMEM178A (transmembrane protein 178A)
- UNC45A (unc-45 myosin chaperone A)
- CREBZF (CREB/ATF bZIP transcription factor)
- HPS4 (HPS4 biogenesis of lysosomal organelles complex 3 subunit 2)
- SDE2 (spliceosome associated SDE2)
- EHBP1L1 (EH domain binding protein 1 like 1)
- THOC6 (THO complex subunit 6)
- CHST13 (carbohydrate sulfotransferase 13)
- PILRA (paired immunoglobin like type 2 receptor alpha)
- HMGN4 (high mobility group nucleosomal binding domain 4)
- HLA-DMA (major histocompatibility complex, class II, DM alpha)
- MCL1 (MCL1 apoptosis regulator, BCL2 family member)
- ZNF526 (zinc finger protein 526)
- MAP3K6 (mitogen-activated protein kinase kinase kinase 6)
- LRPAP1 (LDL receptor related protein associated protein 1)
- TSC22D1 (TSC22 domain family member 1)
- DPYSL4 (dihydropyrimidinase like 4)
- SPG21 (SPG21 abhydrolase domain containing, maspardin)
- TEX22 (testis expressed 22)
- FHIP2A (FHF complex subunit HOOK interacting protein 2A)
- ELK1 (ETS transcription factor ELK1)
- ZAN (zonadhesin)
- CD37 (CD37 molecule)
- MTRF1L (mitochondrial translation release factor 1 like)
- GP6 (glycoprotein VI platelet)
- METTL4 (methyltransferase 4, N6-adenosine)
- ATP2A2 (ATPase sarcoplasmic/endoplasmic reticulum Ca2+ transporting 2)
- OXLD1 (oxidoreductase like domain containing 1)
- ZC3H18 (zinc finger CCCH-type containing 18)
- SPOCK3 (SPARC (osteonectin), cwcv and kazal like domains proteoglycan 3)
- BRF1 (BRF1 general transcription factor IIIB subunit)
- NPIPB2 (nuclear pore complex interacting protein family member B2)
- TMT1B (thiol methyltransferase 1B)
- FRA10AC1 (FRA10A associated CGG repeat 1)
- FLT4 (fms related receptor tyrosine kinase 4)
- ANKRD40 (ankyrin repeat domain 40)
- TMEM167A (transmembrane protein 167A)
- TRMT10C (tRNA methyltransferase 10C, mitochondrial RNase P subunit)
- UACA (uveal autoantigen with coiled-coil domains and ankyrin repeats)
- NPAT (nuclear protein, coactivator of histone transcription)
- RTN3 (reticulon 3)

Set: IRF5
interferon regulatory factor 5. This gene encodes a member of the interferon regulatory factor (IRF) family, a group of transcription factors with diverse roles, including virus-mediated activation of interferon, and modulation of cell growth, differentiation, apoptosis, and immune system activity. Members of the IRF family are characterized by a conserved N-terminal DNA-binding domain containing tryptophan (W) repeats. Multiple transcript variants encoding different isoforms have been found for this gene, and a 30-nt indel polymorphism (SNP rs60344245) can result in loss of a 10-aa segment. [provided by RefSeq, Mar 2010] (NCBI Entrez Gene Database, 3663)
